CRCGN015_MCF10A_48H:A16
Homo sapiens, Harmonizome dataset Carcinogenome Chemical Perturbation Carcinogenicity Signatures

shahrm perturbation at 48 h in MCF10A (Carcinogenome)

Set type: small molecule perturbation
Association: gene-small molecule perturbation associations by differential expression of gene following small molecule perturbation
Measurement: gene expression by L1000 assay

Increased expression (150):
- UBR7 (ubiquitin protein ligase E3 component n-recognin 7)
- EEF2KMT (eukaryotic elongation factor 2 lysine methyltransferase)
- COQ8A (coenzyme Q8A)
- NR3C1 (nuclear receptor subfamily 3 group C member 1)
- LOC128966622 (putative protein N-methyltransferase FAM86B2)
- WIF1 (Wnt inhibitory factor 1)
- RAD54L2 (RAD54 like 2)
- CDT1 (chromatin licensing and DNA replication factor 1)
- ACTMAP (actin maturation protease)
- HIRIP3 (HIRA interacting protein 3)
- USP11 (ubiquitin specific peptidase 11)
- E2F8 (E2F transcription factor 8)
- WDHD1 (WD repeat and HMG-box DNA binding protein 1)
- SEMA4A (semaphorin 4A)
- ADAM10 (ADAM metallopeptidase domain 10)
- ADAT1 (adenosine deaminase tRNA specific 1)
- APEX2 (apurinic/apyrimidinic endodeoxyribonuclease 2)
- TIMM22 (translocase of inner mitochondrial membrane 22)
- ARMCX2 (armadillo repeat containing X-linked 2)
- FANCG (FA complementation group G)
- ADA2 (adenosine deaminase 2)
- MSH2 (mutS homolog 2)
- PRKCH (protein kinase C eta)
- POLD1 (DNA polymerase delta 1, catalytic subunit)
- CA3 (carbonic anhydrase 3)
- RAD54B (RAD54 homolog B)
- CCNH (cyclin H)
- NT5DC2 (5'-nucleotidase domain containing 2)
- DUSP6 (dual specificity phosphatase 6)
- HBA1 (hemoglobin subunit alpha 1)
- MIS18A (MIS18 kinetochore protein A)
- MRPL37 (mitochondrial ribosomal protein L37)
- DFFA (DNA fragmentation factor subunit alpha)
- CHAC1 (ChaC glutathione specific gamma-glutamylcyclotransferase 1)
- WRN (WRN RecQ like helicase)
- CHPF (chondroitin polymerizing factor)
- THAP7 (THAP domain containing 7)
- SEMA3A (semaphorin 3A)
- MB (myoglobin)
- CENPQ (centromere protein Q)
- DPYSL3 (dihydropyrimidinase like 3)
- ZNF232 (zinc finger protein 232)
- NCKIPSD (NCK interacting protein with SH3 domain)
- MMP2 (matrix metallopeptidase 2)
- PKIA (cAMP-dependent protein kinase inhibitor alpha)
- WDR76 (WD repeat domain 76)
- PTPRC (protein tyrosine phosphatase receptor type C)
- ERCC6L (ERCC excision repair 6 like DNA helicase)
- FMNL3 (formin like 3)
- PTH2R (parathyroid hormone 2 receptor)
- UCMA (upper zone of growth plate and cartilage matrix associated)
- RIBC2 (RIB43A domain with coiled-coils 2)
- STARD7 (StAR related lipid transfer domain containing 7)
- SLC27A3 (solute carrier family 27 member 3)
- PNOC (prepronociceptin)
- CORO1A (coronin 1A)
- ARRB2 (arrestin beta 2)
- DOK5 (docking protein 5)
- PPP2R5C (protein phosphatase 2 regulatory subunit B'gamma)
- EXO1 (exonuclease 1)
- KLHL12 (kelch like family member 12)
- SNCA (synuclein alpha)
- DNAJC11 (DnaJ heat shock protein family (Hsp40) member C11)
- SPC25 (SPC25 component of NDC80 kinetochore complex)
- KLHL21 (kelch like family member 21)
- CNOT3 (CCR4-NOT transcription complex subunit 3)
- DRAP1 (DR1 associated protein 1)
- DHX8 (DEAH-box helicase 8)
- FAM114A1 (family with sequence similarity 114 member A1)
- ALKBH1 (alkB homolog 1, histone H2A dioxygenase)
- DNAJB2 (DnaJ heat shock protein family (Hsp40) member B2)
- MAGEA6 (MAGE family member A6)
- PEX14 (peroxisomal biogenesis factor 14)
- KIF18A (kinesin family member 18A)
- DCAF15 (DDB1 and CUL4 associated factor 15)
- SUSD4 (sushi domain containing 4)
- ASPSCR1 (ASPSCR1 tether for SLC2A4, UBX domain containing)
- TTC31 (tetratricopeptide repeat domain 31)
- MYL1 (myosin light chain 1)
- FOXF2 (forkhead box F2)
- AURKB (aurora kinase B)
- TMEM39B (transmembrane protein 39B)
- MYL2 (myosin light chain 2)
- SKA1 (spindle and kinetochore associated complex subunit 1)
- FST (follistatin)
- DCP1A (decapping mRNA 1A)
- PAF1 (PAF1 component of Paf1/RNA polymerase II complex)
- KIF22 (kinesin family member 22)
- NELL2 (neural EGFL like 2)
- KNTC1 (kinetochore associated 1)
- ILF2 (interleukin enhancer binding factor 2)
- ZNF304 (zinc finger protein 304)
- OXTR (oxytocin receptor)
- NCAPD2 (non-SMC condensin I complex subunit D2)
- CHST2 (carbohydrate sulfotransferase 2)
- NAB2 (NGFI-A binding protein 2)
- ZNF34 (zinc finger protein 34)
- PRIM2 (DNA primase subunit 2)
- ZBTB48 (zinc finger and BTB domain containing 48)
- MARK1 (microtubule affinity regulating kinase 1)
- MCPH1 (microcephalin 1)
- RNF5 (ring finger protein 5)
- CHAF1B (chromatin assembly factor 1 subunit B)
- BUB1B (BUB1 mitotic checkpoint serine/threonine kinase B)
- RAD54L (RAD54 like)
- ASF1B (anti-silencing function 1B histone chaperone)
- BCL9 (BCL9 transcription coactivator)
- GCLM (glutamate-cysteine ligase modifier subunit)
- R3HCC1L (R3H domain and coiled-coil containing 1 like)
- MN1 (MN1 proto-oncogene, transcriptional regulator)
- ZBTB14 (zinc finger and BTB domain containing 14)
- LOC100533997 (MAGEA10-MAGEA5 readthrough)
- HAT1 (histone acetyltransferase 1)
- LRRC47 (leucine rich repeat containing 47)
- DOCK4 (dedicator of cytokinesis 4)
- ACTA1 (actin alpha 1, skeletal muscle)
- CSRP3 (cysteine and glycine rich protein 3)
- PWP2 (PWP2 small subunit processome component)
- BCKDK (branched chain keto acid dehydrogenase kinase)
- XCL1 (X-C motif chemokine ligand 1)
- CDC7 (cell division cycle 7)
- MAGI1 (membrane associated guanylate kinase, WW and PDZ domain containing 1)
- L1TD1 (LINE1 type transposase domain containing 1)
- MYOM2 (myomesin 2)
- SCN3A (sodium voltage-gated channel alpha subunit 3)
- POLR1B (RNA polymerase I subunit B)
- WNT5A (Wnt family member 5A)
- GINS3 (GINS complex subunit 3)
- DNMT1 (DNA methyltransferase 1)
- CBX7 (chromobox 7)
- CSAG2 (CSAG family member 2)
- PYCR3 (pyrroline-5-carboxylate reductase 3)
- SSX4B (SSX family member 4B)
- TNNT1 (troponin T1, slow skeletal type)
- FKBP11 (FKBP prolyl isomerase 11)
- RNF31 (ring finger protein 31)
- ZHX2 (zinc fingers and homeoboxes 2)
- CYTIP (cytohesin 1 interacting protein)
- ANO10 (anoctamin 10)
- PTPN4 (protein tyrosine phosphatase non-receptor type 4)
- ADA (adenosine deaminase)
- MAPKAPK2 (MAPK activated protein kinase 2)
- CLIC2 (CLIC family member 2)
- OIP5 (Opa interacting protein 5)
- ATP6V1C1 (ATPase H+ transporting V1 subunit C1)
- TMEM177 (transmembrane protein 177)
- CHST10 (carbohydrate sulfotransferase 10)
- ABI2 (abl interactor 2)
- POT1 (protection of telomeres 1)
- GPN2 (GPN-loop GTPase 2)

Decreased expression (180):
MSMO1, PLK2, YARS2, STUB1, UFM1, ANXA3, BAG3, NPDC1, DNM1L, CAB39, TRAPPC3, WASHC4, OAT, MVP, RSU1, KRT14, DUSP14, PPP2R5E, CRNN, INSIG1, CLTB, BAZ1A, SPRR1B, MRPS15, NCK1,
SLC44A4, HMGCS1, CDK2AP1, STEAP4, SERPINB1, TDG, PHLDA2, MED21, CEMIP2, SPRR2B, TCERG1, TJP1, FAM53C, LRP10, EDF1, HDAC1, TGM1, TM9SF2, SULT2B1, JPT1, UBE2N, ATP7B, ARPC3, CAP1, PPA1,
FDFT1, TDRD7, HERC6, CRCT1, RAB11A, PPP4R1, ELOVL6, HARS1, ARFIP2, CDC42SE1, JAK1, XAF1, ENDOG, DMAC2L, COBL, SPRR1A, NME2, VPS37B, RAB11FIP1, NAA15, VAMP8, CYP51A1, MPZL2, PDLIM2, KRT7,
ERGIC2, TMPRSS11D, FSTL3, TNFSF10, TSPO, ATP6V0E1, ATP6V1G1, RALA, GCNT3, LGALSL, TNS2, STX12, CMPK1, MFSD1, NPEPPS, ORMDL2, CEACAM6, ARL6IP5, DSG3, UBL5, ST14, ASAH1, RESF1, ARPC5L, PPP2CA,
IVL, HIGD1A, RLF, PTS, ARL17B, S100A8, ZFP30, LTBR, USP6NL, DENR, WSB2, ACOT9, NUP58, ADIPOR2, PRRG4, RAB5IF, DYSF, UBL3, HCFC2, TMBIM4, NIT2, NME4, HSPB8, CDC42, AVEN,
ESYT1, KRT6B, CRY1, MAP7, GSTK1, RHCG, COX6A1, BSPRY, RALGDS, NPR2, PCDHB16, RBM3, COX6B1, ARL6IP4, MAP7D1, HSD17B7, CCL18, ABCA5, PYGL, ACTR6, DYNLL1, UQCRQ, POMP, SH3YL1, EAPP,
NPY1R, LAMTOR2, CAPZA1, SLC35D2, GLRB, RPS25, SRSF2, GTPBP8, MRPL42, YTHDF2, NHP2, DECR2, RPS26, BHLHE40, RETSAT, LGR4, CHPT1, LARP4, AGR2, TRIAP1, YRDC, ASB6, SIAH2, PLBD1, SHOC2,
MGST3, LIMA1, UCHL3, EI24, RAB25
